Signature: BMS-345541
Species: Homo sapiens
Database: PTMsigDB
Category: sites that change under a drug in P100 assays

Proteins with sites that go up (2):
- ALS2 (alsin Rho guanine nucleotide exchange factor ALS2): S483 up
- RBM14 (RNA binding motif protein 14): S618 up

Proteins with sites that go down (3):
- EIF4A3 (eukaryotic translation initiation factor 4A3): S12 down
- PRRC2C (proline rich coiled-coil 2C): T2673 down
- TMPO (thymopoietin): S306 down
